Gene list: netilmicin-7302
Species: Homo sapiens
Database: Harmonizome dataset CMAP Signatures of Differentially Expressed Genes for Small Molecules
Set type: small molecule perturbation
Association: gene-small molecule associations by differential expression of gene following small molecule perturbation
Measurement: gene expression by microarray

Increased expression (99):
- ACADSB (acyl-CoA dehydrogenase short/branched chain)
- ALDOB (aldolase, fructose-bisphosphate B)
- AQP7 (aquaporin 7)
- ASTN2 (astrotactin 2)
- AURKC (aurora kinase C)
- AVL9 (AVL9 cell migration associated)
- CA9 (carbonic anhydrase 9)
- CACNA1A (calcium voltage-gated channel subunit alpha1 A)
- CALHM2 (calcium homeostasis modulator family member 2)
- CD80 (CD80 molecule)
- CDC14B (cell division cycle 14B)
- CDK20 (cyclin dependent kinase 20)
- CDK3 (cyclin dependent kinase 3)
- CHN2 (chimerin 2)
- CTNND2 (catenin delta 2)
- CXCR2 (C-X-C motif chemokine receptor 2)
- DDX3X (DEAD-box helicase 3 X-linked)
- DHRS9 (dehydrogenase/reductase 9)
- DNAH7 (dynein axonemal heavy chain 7)
- DNAJB5 (DnaJ heat shock protein family (Hsp40) member B5)
- DRD2 (dopamine receptor D2)
- DST (dystonin)
- DSTYK (dual serine/threonine and tyrosine protein kinase)
- EGFR (epidermal growth factor receptor)
- EHMT2 (euchromatic histone lysine methyltransferase 2)
- ETV1 (ETS variant transcription factor 1)
- FKBP10 (FKBP prolyl isomerase 10)
- FLJ21369
- GABRR2 (gamma-aminobutyric acid type A receptor subunit rho2)
- GLP1R (glucagon like peptide 1 receptor)
- GOLGA2 (golgin A2)
- GPM6B (glycoprotein M6B)
- GPR17 (G protein-coupled receptor 17)
- GPR176 (G protein-coupled receptor 176)
- HOOK1 (hook microtubule tethering protein 1)
- HSPA6 (heat shock protein family A (Hsp70) member 6)
- HYAL3 (hyaluronidase 3)
- IFIT2 (interferon induced protein with tetratricopeptide repeats 2)
- INO80D (INO80 complex subunit D)
- ITGB2 (integrin subunit beta 2)
- KCNAB1 (potassium voltage-gated channel subfamily A regulatory beta subunit 1)
- KCNS1 (potassium voltage-gated channel modifier subfamily S member 1)
- KCTD13 (potassium channel tetramerization domain containing 13)
- KLF4 (KLF transcription factor 4)
- LMNA (lamin A/C)
- LRP3 (LDL receptor related protein 3)
- MBL1P (mannose binding lectin 1, pseudogene)
- MFAP3 (microfibril associated protein 3)
- MGAT2 (alpha-1,6-mannosyl-glycoprotein 2-beta-N-acetylglucosaminyltransferase)
- MTSS2 (MTSS I-BAR domain containing 2)
- NCAPH2 (non-SMC condensin II complex subunit H2)
- NCOA2 (nuclear receptor coactivator 2)
- NNMT (nicotinamide N-methyltransferase)
- NOP14-AS1 (NOP14 antisense RNA 1)
- NPM3 (nucleophosmin/nucleoplasmin 3)
- NTSR1 (neurotensin receptor 1)
- OVGP1 (oviductal glycoprotein 1)
- PAQR6 (progestin and adipoQ receptor family member 6)
- PBXIP1 (PBX homeobox interacting protein 1)
- PCSK6 (proprotein convertase subtilisin/kexin type 6)
- PCYT1A (phosphate cytidylyltransferase 1A, choline)
- PDGFB (platelet derived growth factor subunit B)
- PEX26 (peroxisomal biogenesis factor 26)
- PHLDB1 (pleckstrin homology like domain family B member 1)
- PHOX2A (paired like homeobox 2A)
- PLIN2 (perilipin 2)
- POMT2 (protein O-mannosyltransferase 2)
- PRB1 (proline rich protein BstNI subfamily 1)
- PRR4 (proline rich 4)
- PRR7 (proline rich 7, synaptic)
- PTK6 (protein tyrosine kinase 6)
- PTPRU (protein tyrosine phosphatase receptor type U)
- RAC3 (Rac family small GTPase 3)
- RANBP1 (RAN binding protein 1)
- RNF6 (ring finger protein 6)
- RRAGB (Ras related GTP binding B)
- RRP12 (ribosomal RNA processing 12 homolog)
- RTEL1 (regulator of telomere elongation helicase 1)
- SBNO2 (strawberry notch homolog 2)
- SCG5 (secretogranin V)
- SERPINB3 (serpin family B member 3)
- SLC12A4 (solute carrier family 12 member 4)
- SNRNP200 (small nuclear ribonucleoprotein U5 subunit 200)
- TAAR5 (trace amine associated receptor 5)
- TCF4 (transcription factor 4)
- TGFB2 (transforming growth factor beta 2)
- TJAP1 (tight junction associated protein 1)
- TNFRSF25 (TNF receptor superfamily member 25)
- TSSK2 (testis specific serine kinase 2)
- TUBA4B (tubulin alpha 4b)
- TXLNG (taxilin gamma)
- VAV2 (vav guanine nucleotide exchange factor 2)
- VAV3 (vav guanine nucleotide exchange factor 3)
- VN1R1 (vomeronasal 1 receptor 1)
- WDR25 (WD repeat domain 25)
- WDR33 (WD repeat domain 33)
- YIPF2 (Yip1 domain family member 2)
- ZNF10 (zinc finger protein 10)
- ZNF639 (zinc finger protein 639)

Decreased expression (100):
EFNA3, BCKDHA, AEN, MAP3K20, C8ORF60, RAB3A, ETNK2, VEZT, MNX1, GALNS, ZNF623, CAPN5, ZNF165, ZNF552, SNHG20, SIRT7, BCORL1, CHST11, TRMT2A, C1orf115, QTRT1, FAM53B, SH3GLB2, ZNF107, BBS7,
ONECUT2, USB1, PRICKLE3, AKR1B1, ZNF668, TIMM9, SERPINI1, MMP13, C6orf47, EHHADH, ARHGEF1, TMEM132A, ST6GALNAC4, CIAO3, CCNJ, FBXL4, FYCO1, DLK1, KIRREL1, RGS20, F3, FBXL6, PHLPP1, PEG3, ANKRD40,
FAM222B, VPS8, ZNF197, CENPO, TNFSF12, TMA16, ACTR8, STBD1, CCDC85C, FBXO2, HLX, CLEC16A, KIAA0319L, ARGLU1, BPHL, TBXAS1, NT5DC3, C17orf75, DNAJC24, SNAPC2, CNKSR1, ADAMTS1, VPS33A, ZNF230, ELOVL4,
AP1AR, PCSK7, MANBA, COQ4, CARD8, CCP110, AXIN1, FAM50B, CYP17A1, FBXW7, DCUN1D2, ZNF787, HSD3B2, RNF125, C10orf88, ZKSCAN3, STAR, MVP, COCH, XPA, PRMT7, CCNJL, SPOUT1, NSD1, IPPK
